BUB1 knockdown 96h HEPG2
Homo sapiens, Enrichr library L1000 Kinase and GPCR Perturbations

Set type: genes differentially expressed after knockdown, knockout, mutation or overexpression of the named gene
Resource: https://clue.io/

Up-regulated or higher (300):
DNPH1, FGF3, NDUFAF5, RACK1, DLG5, LOC100507619, ITGB1, MBD2, LOC1720, F2RL3, LFNG, RPL27, TARDBP, RPS4X, EIF2AK1, HOXA2, ULK2, FAM182A, FGF12, PPEF2, TMEM209, PSPN, PRO2012, PTH, PATZ1,
PPIA, GTF3C1, RPL37, TRIM48, PHKA2, TAS2R9, RPS3A, FAM135A, OR10H2, RPS19, GPR32, LTF, GPR12, TRMT9B, UBP1, TBXAS1, DUOX1, KRT3, HNF1A, RPL13A, HRH4, CROCCP3, HLA-DOA, H6PD, HCRTR1,
LOC100507164, SCLY, TP53AIP1, SMPD2, MTNR1A, SMIM14, FAM204A, ADGRB2, SEC23IP, ZBTB14, SRSF2, NFATC4, SYCE1L, TUBA1A, GPSM3, IDE, WDHD1, GPR37L1, PLCH1, GALR2, RPL7A, SLC25A42, MCM3AP, IFNA5, SLC37A4,
RPS6, XCR1, PRKAR1B, FN3K, MYO7B, BCKDHA, TRMT44, ZNF318, PCDHGB6, PAPOLG, RPS23, SDHB, B9D2, TMCO6, SNRNP40, HOXA10, RERE, GAN, AMOT, NNT, OTUD7B, PSKH1, XYLB, NAGLU, IL21,
G3BP2, COL4A3, HNMT, MSX2, CPT2, RPS16, CYP2U1, GRTP1, CCDC25, ZNF81, FAM153A, PCDH11X, PTTG2, SPACA1, CBFB, HADHB, OR3A3, GPR132, SUCLG2, SSTR5, SLC5A5, GOLGA6A, ZNF157, TLL2, TRAPPC9,
OSBPL7, LPAR2, ZBTB33, CDK13, VN1R1, CASP10, FAM182B, AKIRIN2-AS1, SNTB2, TNK1, COPE, PIGC, NIPSNAP1, CCL24, ADGRV1, MLLT10, IFNA10, DKFZP434C153, PTPRJ, LSM6, DTNB, ZKSCAN8, PCDH11Y, SLC26A1, MCF2L2,
H4C13, KCNQ4, ID2B, PPARA, MGAT2, TRBV10-2, CLEC4E, SEMA6B, PLA2R1, EEF1AKMT2, AKR1A1, SOCS1, PSME1, DIAPH2-AS1, ADRA1A, DIS3, STMN3, GP6, RPL10, GRM7, RBBP4, RPL30, CBX8, ETAA1, GALK2,
BUB3, ZNF236, NYX, MMP11, ADGRB1, MIR622, ASCL2, PDCD1, TAS2R8, LOC145678, MKRN3, MMP27, HNRNPD, RPL19, TTTY2, RPL18, TNKS, GLRA3, SPCS3, PIK3R4, CRACDL, CYLC1, DMC1, AMELY, RPS29,
URB1, RAD21L1, ADCK2, EEF1G, ACSM1, E2F1, LIMD2, SPI1, RPSA, HS3ST3B1, SLITRK2, RARS2, CNTN5, TRPC5, AAAS, MAPK4, PRKCQ, GP5, PURG, USP49, CHRNA4, MRNIP, CAPN10, GTF3C2, PTPN18,
HOXB8, RPL12, ZNF492, IDUA, WRNIP1, GSTK1, INTS1, BCOR, NEUROG3, TBX1, TPGS2, NF1, IL12RB1, RPL13, KCNQ3, VENTXP1, IGLV4-60, RGS7, CFAP68, DLX4, ATP8B3, ADAMTS20, MYH15, OSGIN2, LMAN2,
RPLP0, HPS6, CPNE6, RPS3, SLC25A21, CNTNAP3B, CDKAL1, CDY1, AQR, ADRA1B, GARNL3, HAND2, RPL3, KLRA1P, LILRA1, ANGEL2, CACNA1G, STAMBPL1, NDUFAF7, PRKCSH, CD5, CATR1, PARPBP, LINC00339, LOC57399,
LRRC14, SEC14L4, FAM224A, DCAKD, KSR1, RPS28, MYLK3, ACTR1B, HNRNPA3P1, GCM2, RUNX2, LATS1, KLHL23, PPIAL4A, RPL39, ZNF780B, SLC4A2, KDELR2, ZNF613, RECK, AMELX, KCNA3, LOC79999, ADCY10, H2BC15

Down-regulated or lower (300):
AAK1 ABI2 ABL2 ACRV1 ADAM5 AGRP ANGPT4 AP4S1 ARFGEF2 ASMTL-AS1 AVP BEST1 BID BMP3 BMPR2 BNIP1 BRAF BRAP BRD8 BRSK2 BTBD7 BTG4 BTNL3 BTRC BUD31
C14ORF56 CASR CBLL1 CCDC134 CCDC15 CCDC85B CCDC87 CCDC93 CCIN CCT8L2 CEACAM3 CEACAM4 CHRNA6 CHRNB3 CHRNE CNOT4 CNR1 COA7 CRCP CRHR2 CRYBB3 CSNK1G1 CST8 CYSLTR2 DGCR5
DLGAP2 DNAH2 DOC2B DRICH1 DSTYK DUSP7 EDC3 EFR3B ELL EMC3 EMX1 ESS2 ETS1 EXOSC10 FABP2 FFAR3 FLJ20712 FOXD3 FOXL1 G6PC2 GADD45A GCNT4 GDNF GH2 GHRHR
GJA9 GLI2 GOSR1 GPATCH1 GPATCH4 GPR135 GPR45 GPR50 GRM8 GSG1 GSN-AS1 GUCY2D H1-6 H2AC15 H2AC4 H2BC13 H3C6 H4C1 H4C7 HCFC2 HES2 HEXA-AS1 HIF1AN HTR1D HUS1
IFNA2 IFT46 IL33R IL5RA IRF4 ITCH ITPK1 KANSL3 KAZALD1 KCMF1 KCNA2 KCNAB1 KCNC4 KCND3 KDM4D KIAA0408 KIR2DL4 KIR2DS4 KLF17P1 KLF6 KLHL1 KMT2A KRT37 KRT83 LDHAL6B
LHB LINC01711 LMBR1L LOC100129648 LOC100130741 LOC100131510 LOC100131532 LOC100134713 LOC100506571 LOXL3 LRCH1 LRRFIP2 LRRN2 MAPK13 MCPH1 MED17 MED25 METTL16 MGAT3 MIP MIR600HG MMACHC MMP25 MOS MR1
MROH7 MTMR10 MTMR12 MTMR3 MTNR1B NEUROD2 NFATC1 NHERF4 NLRP1 NPAT NPHP1 NPY2R NR6A1 NRL NUP88 NXF2 OAZ1 OPRD1 OR2H2 OR6A2 ORC4 P2RX2 PAFAH2 PAPPA2 PCDHA2
PCDHA6 PCDHGA9 PCYT1B PDE6A PDGFB PEX26 PHOX2A PKDREJ PLCB2 PLEKHH3 PMFBP1 POLR2I PPP1R37 PRAMEF10 PRDM10 PRKACA PRKCA PRO2964 PRRG2 PSMC1 PTCH2 PVR PYGO1 RAE1 RASAL2
RBM22 RBM34 RBMS2 RBMXL2 RBPJL RCVRN RDH8 RELA RIOK3 RLBP1 RNF121 RNF126P1 RNF25 RPS15 RPS27 RRP12 RRP8 RSU1 RXRB SENP5 SETD2 SH2D3C SIK3 SLC12A3 SLC38A7
SLC4A1AP SLC6A5 SMG6 SMNDC1 SMURF1 SNW1 SNX29 SOCS7 SOX15 SP1 SPAG7 SPIN2A SQSTM1 SRPK2 SSTR1 STAM2 STRN SUPT7L SURF2 SYT12 TACR1 TADA2A TAF11 TAPT1 TAS2R7
TBC1D1 TBX19 TBX6 TCP10L TCP11 TCP11L1 TEX28 TFIP11 THRB TNP1 TOP3A TOX4 TRAF3 TRIM23 TRMT61A TRPC2 TSBP1 TSSC4 TTC22 TUBA1C TUBA8 UBC UBE3A UBQLN3 ULBP1
UNC13A VWA7 WBP11 WBP4 WNT2B YBX3 YY1AP1 ZBTB43 ZC2HC1C ZCWPW1 ZFHX2 ZFP2 ZIC4 ZKSCAN5 ZNF212 ZNF385D ZNF44 ZNF442 ZNF473 ZNF550 ZNF556 ZNF668 ZNF79 ZNHIT2 ZZEF1
